GSE110178 1 V 3 TRANYLCYPROMINE MOUSE
Mus musculus, Enrichr library RummaGEO DrugPerturbations 2025

Study: GSE110178
Set type: genes differentially expressed after treatment with a drug or compound
Resource: https://rummageo.com/

Up-regulated or higher (1015):
Abcb1b Abcc3 Abcc4 Abcd2 Abcd3 Abcg2 Abhd2 Abhd6 Abi2 Ablim1 Abr Ccr10 Actr3b Acvr1b Acvrl1 Ada Adam15 Adam17 Adam8 Adam9 Adck5 Adcy7 Add2 Add3 Adgre1
Adgrg3 Adgrg6 Adora2b Aen Aga Agap2 Ago4 Agpat3 Ahcyl2 Ak1 Ak3 Akap12 Akna Akr1e1 Alas1 Aldh3b1 Alg14 Alox5ap Amigo2 Amot Amotl1 Ang Ank Ankrd44 Ano10
Ano3 Ano6 Antxr2 Anxa1 Anxa3 Anxa5 Anxa6 Ap3b1 Apobr Aqp9 Arhgap27 Arhgap9 Arhgef6 Arhgef7 Arid5a Arid5b Arl11 Arl4c Arl6ip5 Arl8b Armcx2 Armcx4 Asah2 Asb2 Asph
Ass1 Atf6 Atoh8 Atp1a1 Atp1b3 Atp2a2 Atp6ap1 Atp6v0a1 Atp6v1a Atp6v1g1 Atp8b4 Atp9a Atraid Axl Azin1 B2m B3gnt3 B3gnt7 B4galnt3 B4galt1 B4galt5 Bcl2l1 Bcl2l11 Bin1 Blcap
Bloc1s2 Bltp3b Bmp2k Bpnt1 Brat1 Brinp1 Bspry Bst2 Btla Btn1a1 Bzw2 C1qtnf6 C3ar1 C5ar1 Ca8 Calcoco1 Calr Camk1d Camk2d Camsap2 Capg Capn2 Card6 Cask Caskin2
Casp8 Cast Cav1 Cav2 Ccdc125 Ccdc80 Ccdc92 Ccn3 Ccng1 Ccpg1 Cd200r1 Cd2ap Cd300lf Cd33 Cd34 Cd38 Cd48 Cd52 Cd53 Cd63 Cd74 Cd81 Cd82 Cd84 Cd93
Cdc42bpb Cdc42se2 Cdk18 Cdkn1a Cep170b Cep85l Cers5 Ch25h Chd3 Chdh Chn2 Chp1 Chrnb1 Cish Cited2 Ckb Cldn1 Cldn15 Clec4d Clec5a Clec7a Clip3 Clu Cmtm8 Cnrip1
Cntnap1 Cobll1 Col19a1 Col4a2 Cox6b2 Cpa3 Cpped1 Creb3 Creg1 Crem Crisp1 Crlf3 Crybg1 Csad Csf3r Csgalnact1 Csrnp1 Cstf2t Scp2 Ctnna1 Ctnnd1 Ctsd Ctsl Cttnbp2nl Cx3cr1
Cxcr2 Cyb5b Cyfip1 Cyp11a1 Cyp39a1 Dab2 Dcaf8 Dcxr Dedd2 Degs1 Dennd11 Depdc5 Dgki Dglucy Dhrs3 Diablo Diaph2 Dio2 Disp2 Dlk1 Dlx2 Dmkn Dmxl2 Dnai1 Dnajb5
Dnajc10 Dock10 Dock4 Dop1a Dram1 Dse Dspp Dstn Dtnb Dusp16 Dusp2 Dusp7 Dyrk3 Eaf1 Ecm1 Eda2r Edem1 Eeig1 Efemp1 Egln3 Lbp Ei24 Eif2d Elmo1 Emilin1
Emilin2 Emp1 Enah Endod1 Enho Entrep1 Epas1 Epb41l1 Epb41l4b Epcam Epha2 Ephb2 Epsti1 Erbb3 Ercc5 Erg Ermp1 Ero1b Errfi1 Espnl Esyt1 Esyt3 Etv5 Exoc4 Extl3
Ezh1 F11r F2r F2rl1 F2rl2 Fam135a Fam174b Fam20a Fam234a Fam53b Fbxl8 Fetub Ffar2 Fgd2 Fgd5 Fgd6 Fhip1a Fhod1 Fkbp10 Fkbp1a Flrt3 Flt1 Fmnl2 Fn1 Fnbp1l
Foxa1 Foxd1 Foxo1 Frmd4a Frrs1 Frzb Fuca1 Fuca2 Fut4 Fut7 Fut8 Fxyd1 Fxyd5 Fxyd7 Fzd1 Fzd4 Fzr1 Gabarapl1 Gak Galnt11 Galnt3 Galnt6 Galnt7 Gapt Garre1
Gask1b Gata2 Gclm Gcnt1 Gcnt2 Gdf11 Gfi1 Gfi1b Ggact Ghrhr Gimap1 Gimap4 Gimap8 Glb1 Glb1l3 Glg1 Glipr1 Glrx Gm2a Gmfg Gnaq Gnb3 Gng10 Gngt2 Gnl3l
Gnpda1 Gnptab Gns Gorasp1 Gpr12 Gpr39 Gpr65 Gramd4 Grb10 Grk3 Gsap Gsdme Gtsf1l Gusb Gsr H6pd Haao Hacd2 Hacd4 Hand1 Has3 Havcr2 Hbp1 Hcls1 Hdac9
Hdc Hip1 Hk3 Hkdc1 HLA-DOA Hlcs Hmcn2 Hmgn1 Hoatz Homez Hook1 Hopx Hpse Hs6st1 Hsd17b11 Hsd3b7 Hspa5 Hspbp1 Htr1b Htr7 Ibtk Icam1 Icos Id1 Id2
Idh1 Ids Iffo2 IFI27L2 Ifi35 Ifit2 Ifitm10 Ifngr2 Ift46 Iftap Igf2 Igf2bp2 Igf2bp3 Igfbp4 Igsf8 Il10ra Il13ra1 Il15 Il18rap Il2ra Il2rg Il6 Il6ra Il6st Ing3
Inka2 Ipcef1 Ipo9 Iqcg Iqgap1 Irak3 Irf5 Isg20 Itga3 Itgal Itgam Itgav Itgb2 Itgb3 Itgb4 Itgb5 Itm2a Itm2c Itprid2 Itpripl1 Itsn1 Ivd Jak2 Jup Kcna3
Kcne3 Elk3 Kcnk13 Kcnk5 Kdm7a Khsrp Kif1c Mpp1 Kifap3 Klf5 Klk8 Klrg2 Lamb3 Lamc1 Lamtor3 Laptm5 Lasp1 Layn Lcn2 Lcp2 Ldhb Ldlrad3 Ldlrap1 Lef1 Leprot
Lgals1 Lgalsl Lgmn Lhpp Lif Lima1 Lin28a Lipa Lmna Lmo7 Lmtk3 Lpar6 Lpcat2 Lpl Lpxn Lrch3 Lrp12 Lrp5 Lrrc28 Lrrn3 Lsp1 Ltb4r1 Luzp1 Lxn Lypd6b
Lyset Lysmd1 Lzts1 Macir Maged1 Maged2 Mamdc2 Man1c1 Maoa Map2k4 Map3k12 Map3k20 Map3k3 Map4 Map4k4 Mapk14 Mapk8ip1 Mboat7 Mcam Mcf2 Mdfi Mdh1 Mdm2 Mef2a Hgf
Mettl27 Mfge8 Mfsd1 Mgam Mgat4a Mgmt Mgst1 Mgst2 Micall2 Micu1 Milr1 Mkrn1 Mlec Mllt6 Mmd Mmp12 Mmp13 Mmp8 Mocos Mpo Mpzl1 Mroh1 Msn Psap Mtmr3
Mtmr7 Muc13 Mxd4 Myadm Myct1 Myl12b Myo15b Myo1d Myo1f Myo1g Myo6 Naga Nagk Nalf1 Nbr1 Nceh1 Nckap1 Ncoa3 Nedd4 Nek6 Nfam1 Nfatc2 Nfil3 Nfkb1 Nhsl1
Nhsl3 Niban1 Niban2 Nicn1 Nipal3 Nkg7 Nkx3-1 Nlrp10 Nlrx1 Nog Nol4 Notch3 Npr1 Nqo2 Nr2c1 Tec Nrp1 Nsf Nt5e Nucb1 Nxpe3 Oaf Oaz2 Oosp1 Id3
Orai1 Orai3 Osbpl3 Osbpl5 Osm Otud7b P2rx7 Pacc1 Padi4 Pafah2 Pak1ip1 Pald1 Papss2 Parp12 Parp3 Parp8 Parp9 Parvb Pbxip1 Pcdh1 Pcdha6 Pcdhgc3 Pcp4l1 Pcyt1b Pdcd6ip
Pde4a Pde4b Pde4d Pde8a Pdia3 Pdia4 Pdia6 Pdlim5 Pdrg1 Pea15a Pecam1 Perp Pgap2 Pglyrp1 Pglyrp2 Pgm3 Phlda3 Phtf2 Phyh Pi16 Pi4ka Pias2 Pik3ap1 Pik3c2b Pik3cg
Pim2 Pak1 Pkn3 Pla2g7 Plau Plaur Plcb2 Pld1 Pld2 Pld4 Plekha6 Plekhb2 Plekhh3 Plekhm1 Plk2 Plp2 Pls3 Plxdc2 Plxnb2 Plxnc1 Plxnd1 Pnp Pnpla6 Pnpla7 Poglut1
Polg2 Polr3b Pon2 Pou6f1 Ppp1r16b Ppp2cb Ppt1 Prag1 Pram1 Prdm2 Prdx1 Prkag2 Prkar1a Prkce Procr Pros1 Prr13 Prrg2 Prrg4 Prss57 Prune2 Psrc1 Pstpip1 Pstpip2 Tep1
Ptges Ptgr1 Ptgs2 Ptk2 Ptms Ptp4a3 Ptpre Ptprj Ptprn Pygb Qng1 Qsox1 Rab11fip4 Rab19 Rab20 Rab29 Rab31 Rab32 Rab39b Rala Ramp2 Raph1 Rasgrp3 Rasl11a Rassf3
Rassf8 Rassf9 Rbfox2 Rbm47 Rbpms Rcbtb1 Rcsd1 Rec8 Rel Retreg1 Retreg3 Rexo5 Rffl Rftn1 Rgl1 Rgmb Rgs19 Rhbdf2 RHCE Rhod Rigi Rilpl1 Rnase4 Rnasel Rnf10
Rnf125 Rnf13 Rnf149 Rnf150 Rnf169 Rnf185 Rpgrip1 Rps27l Rps6ka3 Rsu1 Rtl9 Rtp4 Rufy1 Runx1 S100a10 S100a11 S100a4 S100a6 Samd14 Samhd1 Saraf Scamp1 Scara3 Scpep1 Scube3
Sec31a Selenom Selenop Sell Selp Sema4c Septin10 Septin3 Serinc3 Serpinb10 Serpinb11 Serpine2 Sesn3 Sfmbt2 Sgk3 Sgpl1 Spp1 Sh2b2 Sh3bgrl2 Sh3bp5 Sh3d19 Sh3kbp1 Shank3 Shisa5 Shroom3
Skic3 Skil Slc15a3 Slc16a4 Slc17a5 Slc18a1 Slc19a2 Slc23a2 Slc25a12 Slc26a1 Slc35b4 Slc35d1 Slc37a3 Sat2 Slc39a11 Slc39a14 Slc39a6 Slc39a8 Slc44a1 Slc44a2 Slc46a3 Slc4a8 Slc52a3 Slc66a3 Slc7a8
Slc8a1 Slpi Sltm Smad4 Smad6 Smad9 Smap2 Smim14 Smpdl3b Snap29 Snn Sntb2 Snx10 Snx12 Snx2 Snx24 Snx4 Socs1 Socs2 Sox13 Sparc Spata13 Specc1 Spg21 Spring1
Sptlc2 Add1 Srgn Srl Ssh2 St14 St3gal5 St6gal1 Stab1 Stap2 Stard3nl Stat3 Stim2 Sting1 Stn1 Ston2 Stx11 Stx3 Sulf2 Susd5 Susd6 Svil Syt11 Tab2 Tacc1
Tamalin Tarm1 Tbc1d12 Tbc1d2 Tbc1d2b Tbc1d4 Tbcel Tbx21 Me1 Tcf24 Tcf7l2 Tcn2 Tcp11l1 Polk Tes Tespa1 Tfe3 Tfec Tgfbr2 Thsd1 Tie1 Tigar Tjp1 Tjp2 Tlr5
Tlr6 Tlr7 Tlr8 Tmem109 Tmem132a Tmem135 Tmem150b Tmem154 Tmem156 Tmem164 Tmem176a Tmem176b Tmem184b Tmem185a Tmem215 Tmem229b Tmem243 Tmem260 Tmem268 Tmem273 Tmem38b Tmem40 Tmem43 Tmem50b Tmem51
Tmem64 Tmem71 Tmsb10 Tnfaip1 Tnfaip8 Tnfaip8l2 Tnfrsf1a Tnfrsf21 Tnfsf10 Tnfsf11 Tnfsf13b Tnfsf4 Tnfsf9 Tnks2 Tnni1 Tor3a Lcp1 Tpd52 Tpgs2 Tpm4 Tpst1 Traf4 Trem1 Trem2 Trh
Trim13 Trim16 Trim26 Trim32 Trim59 Trp53inp1 Trpm2 Trpv2 Tsen34 Tshz2 Tspan13 Tspan2 Tspan31 Ttc21b Ttpal Tulp4 Txndc16 Tyrobp Ube2h Ubl3 Ubtd1 Ubxn8 Ugdh Ulbp1 Unc5c
Unc93b1 Upk1b Ush1g Usp40 Ust Vamp5 Vamp8 Vat1l Vcan Vim Vmp1 Vps41 Vps53 Vsir WASHC2C Wdcp Whrn Wipf1 Wnt2 Wwc2 Ykt6 Ywhaq Zbed3 Zbtb7b Zc4h2
Zdhhc3 Zfp217 Zfp277 Zfp287 Zfp365 Zfp36l1 Zfp423 Zfp462 Zfp516 Zfp521 Zfp608 Zfyve1 Zmat3 Zscan21 Zswim4

Down-regulated or lower (583):
Dolpp1, Paxx, Wdr4, Ccdc137, Pcna, Mthfd1l, Bpifc, Slc19a1, Iars1, Usp39, Cdc45, Timm29, Cenpx, Slc6a9, Lrr1, N4bp3, Psmb9, Rcc1, Usp48, Chaf1a, Ccdc85c, Myo1e, Kdm1a, Pold1, Nup62,
Cdk1, Pmpcb, Suds3, Asns, Arfrp1, Pycr1, Prkca, Il12rb2, Ung, Eif3g, Six5, Spata2, Hnrnpf, Ddx39a, Tnpo2, Card9, Ccnb1, Sh3gl1, Igf2r, Aars1, Alg2, Bnip3, Prkag1, Timeless, Nsl1,
Rpa2, Dgcr8, Slc25a51, Spry1, Bora, Slc25a10, Plpp5, HLA-DMA, Rmnd5b, Pask, Tchp, Tpi1, Snrpg, Ybx3, Mis18a, Fastk, Cdr2l, Nars1, Cnot10, Josd1, Nelfb, Ak6, Gmps, Pdcd2l, Stoml2,
Slc2a1, Ptgr3, Ddx20, Rsl24d1, Nup43, Xpo5, Cops3, Abcb6, Lmnb2, Pcbd1, Skp2, Gmnn, Syngr1, Nt5m, Cdca8, Tm7sf2, Kif11, Incenp, Atp5f1a, Col25a1, Dtl, Hdlbp, Dync2i2, Irs1, Timm17b,
Vit, Cdh23, Pik3r2, Diras2, Thbs1, Mogs, Ifrd2, Exo1, Xpot, Snu13, Extl1, Nbeal2, Snip1, Rcc2, Htra2, Ca2, Serbp1, Celsr2, Ppfia1, Tle6, Nab2, Ahsa1, Lonp1, Ak4, Iah1,
Nsmce4a, Rnaseh2a, Cinp, Slc37a4, Mapk8ip3, Pole2, Spink4, Slc7a6os, Pkmyt1, Myb, Faap100, Mad2l1, Lrrc40, Angpt1, Oat, Orc1, Mrps22, Tsc22d3, Lemd2, Gtf3c4, Pdk1, Nfx1, Tex9, R3hcc1, Mcm4,
Srm, Rab24, Khdrbs3, Ddx17, Pcdh9, Snrpa1, Map2k5, Herpud1, Cryzl1, Vegfa, Brca1, Ubtf, H3-3A, F13a1, Depp1, Nrgn, Aldh1l2, Recql4, Rad23a, Pafah1b3, Higd1a, Lratd1, Noc4l, Rpia, Ilk,
Naaa, Tubb4b, Padi3, Eif2b3, Oard1, Tfdp1, Smpd4, Chpf, Dars1, Tubgcp3, E2f1, Sars1, Apba3, Brd8, Ring1, Eif5a, Pcyt1a, Klhdc2, Haus7, Spag5, Crim1, Hspd1, Hook2, Rrm1, Clic4,
Pimreg, Tctn1, Ctu2, Tti2, Jmjd6, Rundc3b, Ppif, Lztfl1, Ybx1, Tk1, Exosc8, Snrpd1, Cdc20, Dlgap5, Kif22, Wdr36, Helb, Sub1, Agps, Gys1, Mrps26, Samd5, Nsun2, Cct7, Pgp,
Ppm1e, Socs6, Bid, F2rl3, Gins4, Dalrd3, Fzd7, KIAA0930, Chst11, Lrrc8d, Rrs1, Cars1, Anp32b, Uhrf1, Cdc7, Pgk1, Pip4k2a, Lhfpl2, Ak2, Poldip2, Cct5, Jade1, Zfp687, Cbarp, Chlsn,
Tfap2c, Arhgef39, Usp1, Ube2j2, Tacc3, Ppp1r13l, Zmynd19, Tpx2, Ccnb2, Bag1, Kif20a, Cdc6, Lrrc47, Cenph, Fbxo7, Blm, Nol7, Clk3, Grhpr, Cep131, Maz, Zfp523, Ahcyl1, Chaf1b, Vdac3,
Kansl3, Ptcd1, Hnrnpd, Iqgap2, Enoph1, Smyd2, Knstrn, Sun1, Rpa3, Ldha, Slbp, Irs2, Clybl, Nxf1, Emg1, Cyb5r1, Neb, Pole3, Rp9, Uchl5, Macroh2a2, Ctnnbl1, Use1, Nuf2, Uba2,
Tcf3, Kif26b, Macrod1, Atxn2l, Aurka, Dnmt1, Prdm4, Zfp692, Hjurp, Hax1, Pcnt, Polr2m, Prelid2, Hnrnpul1, Sfswap, Prmt5, Nudt19, Phb2, Unc119b, Hspe1, Erh, Rabl6, pc, Rexo4, Cdyl,
Tap2, Snx5, Tpm2, Ing1, Ppm1g, Yars1, Trib3, Mrpl14, Rbm15, Tgm2, Atf4, Bcar3, Snx1, Amfr, Sdad1, Noc2l, Gid4, Pde12, Ppp1r15a, Lsm3, Zc3h14, Ppp1r37, Tcp1, Atp10a, Mcm5,
Mycbp, Lpar1, Mthfd2, Rrp9, Clspn, Fgf3, Echs1, Psmd7, Prc1, Enkd1, Rassf1, Ryr2, Tle5, Stard7, Wdhd1, Ccdc34, Plk4, Acss1, Sh2b1, Bltp3a, Ilf3, Hp1bp3, Gspt1, Dot1l, Nup107,
Aurkb, Slc7a3, Slc7a1, Trip13, Shmt2, Cdkn2d, Mars1, P2rx3, Aco1, Larp1b, Sart3, Tmem108, Mybl2, Rfc4, Cyc1, Reep4, Slc2a8, Rnf141, F10, Hpgd, Spsb4, Slc35d3, Ppa2, Slx9, Cyfip2, Cercam,
Hmmr, Prmt7, Rasgrp2, Ttf2, Bicd2, Pgrmc2, Tmed1, Cct6a, Tshz1, Rnps1, Rsad2, Rpl7l1, Unc5a, Zpr1, Ppp1r8, Cfap298, Hes6, Ppan, Pitpnb, Rab28, Alyref, Gars1, Hat1, Rpap3, Tars3,
Snrnp40, Rps6ka2, Pcsk9, Srsf7, Stk40, Gypc, B4galt7, Eif4ebp1, Patz1, Ddx51, Ruvbl1, Cdca4, Plod1, Rad51ap1, Homer2, Calml4, Mcm10, Metrn, Ltbp1, Phf10, Anln, Mrpl12, Insig1, Khsrp, Rspo3,
Timm50, Nphp1, Lmo4, Syde2, Tinf2, Unc119, Mrpl18, Smpd1, Cdh3, Nat10, Psat1, Tgif2, Cdca3, Ccna2, Pdap1, Agap3, Lsm11, Dok2, Rttn, Ddx23, Dmwd, Odc1, Stub1, Pcnx1, Anapc5,
Lyl1, Nlrp3, Angptl2, Nup85, Iars2, Plekhg5, Hnf4a, Btf3, Lmnb1, Dag1, Rnf4, Mcm2, Nop56, Mrpl53, Raver1, Grk6, Kif15, 4933427D14Rik, Cyba, Maml3, Thrap3, Ednra, Stat6, Asb6, Btbd6,
Hspa14, Gsn, Zfp629, Umps, Pola2, Vdac2, Tuba1b, Matk, Plin2, Heatr3, Limd2, Mcm6, Ddx21, Mrpl49, Bcl2l13, Lgals9, Rad9a, Ssrp1, Ptgds, Jarid2, Sympk, Tuba8, Slc43a3, Psmb8, Morn4,
U2af1, Pxylp1, Pabpc4, Txnl1, Apln, Ddx55, Clcn6, Fubp3, Tpd52l2, Npm3, Paqr5, Far2, Rangap1, Atf5, Acin1, Syce2, Pacs1, Rtcb, Exosc2, Mcm7, Nenf, Khk, Prpf19, Suv39h1, Tcerg1,
Ptcd3, B9d1, Fen1, Tsr2, Bcl7c, Ddx1, Sapcd2, Wrn, Cth, Nadk, Smoc1, Cxcr4, Tgfbi, Xpc, Parp2, Rab37, Keap1, Isy1, Acadm, Stip1, E2f8, Cxxc1, Trmt2a, Ubl4a, Fsaf1,
Adgrl2, Nmnat2, Mta2, Meis2, Sdhd, Cdca5, Ncapd2
